Organism: Mus musculus
Source: Enrichr library HDSigDB Mouse 2021
Set type: gene signatures collected for Huntington's disease research
Resource: https://www.hdinhd.org/

Genes (413):
Abat, Actn1, Adamts16, Adamts20, Adgb, Adgrb3, Adgrl3, Adgrv1, Agpat4, Akap6, Ank2, Ankrd44, Ankub1, Ano6, Antxr1, Anxa11, Apbb2, Apoe, Aqp4, Arhgap32, Arhgap6, Arhgef4, Arl15, Armc3, Arpp19,
Atp1a1, Atp1b1, Atp2a2, Atp2b1, Atp8a1, Bace2, Baz2b, Boc, Braf, Btrc, Cabcoco1, Cachd1, Cacna1d, Cadm1, Cadm2, Calb1, Cald1, Calm2, Camk1d, Camk2d, Carmil1, Ccbe1, Ccdc148, Ccdc150, Ccdc30,
Ccdc57, Ccdc88c, Cd9, Cdc42bpa, Cdh2, Cdk17, Cdk5rap2, Celf2, Cep128, Cep95, Cfap54, Cfap61, Cfap77, Chd2, Chd9, Chst11, Chuk, Ckb, Clmn, Clu, Cmss1, Cnksr2, Cntnap2, Coro2b, Cp,
Cpe, Cpeb3, Cpne2, Crim1, Crocc, Crtc3, Ctnna2, Ctnna3, Dach2, Dbi, Dcc, Ddr1, Ddx17, Ddx5, Dennd4a, Desi2, Diaph2, Dlg2, Dmd, Dmxl1, Dnah11, Dnah12, Dnah2, Dnah3, Dnah5,
Dnah6, Dnajb6, Dnajc6, Dnal1, Dnm3, Dock4, Dock7, Drc3, Dync1i1, Eda, Edil3, Eefsec, Elf2, Endog, Enpp2, Ep300, Epha4, Eps8, Erbb4, Esrrg, Faf1, Fam184a, Fbxl17, Fbxl7, Fgd4,
Fgf14, Fgfr2, Fhit, Fhod3, Fnbp1, Frmd3, Frmd5, Fstl4, Fus, Fxr1, Gabrb1, Gabrg3, Galk2, Galnt13, Gas6, Gja1, Glis3, Gmds, Gnao1, Gpc6, Gpm6a, Gpr19, Gpr37l1, Gpr88, Gria2,
Gria4, Grid2, Grik2, Grik4, Grm7, Gsn, Gulp1, Hipk1, Hsp90b1, Hspa5, Hspa8, Huwe1, Hydin, Ift88, Igsf9b, Ildr2, Iqck, Iqgap2, Iqsec2, Itch, Itm2c, Itpkb, Ivns1abp, Jmjd1c, Kansl1,
Kazn, Kcnb1, Kcnc2, Kcnd2, Kcnd3, Kcnip4, Kcnk2, Kcnn3, Khdrbs3, Kirrel3, Kmt2e, Lama3, Laptm4a, Lca5, Ldb2, Lekr1, Limch1, Lingo2, Lmntd1, Lmo4, Lrfn5, Lrp1b, Lrrc4c, Lrrc7, Lrrc8d,
Lrrtm4, Lsamp, Luzp1, Luzp2, Ly6h, Lyrm1, Macf1, Macrod2, Magi2, Maml2, Mast4, Mbd5, Mboat2, Mdga2, Meis2, Mgat4c, Mid1, Mlc1, Mob3b, Mro, Msi2, mt-Atp6, mt-Co1, mt-Co2, mt-Co3,
mt-Cytb, mt-Nd1, mt-Nd2, mt-Nd3, mt-Nd4, mt-Nd4l, mt-Nd5, Mtcl1, Myo16, Myo1d, Naaladl2, Nav3, Ncald, Ncam2, Ndufaf2, Negr1, Nek1, Nek10, Nfat5, Nfix, Ngef, Nipal2, Nipbl, Nkain2, Nnat,
Npas3, Npepps, Nr6a1, Nrf1, Nrg1, Nrg3, Nrxn1, Nrxn3, Ntrk2, Nudt4, Nxpe4, Odf2, Ogt, Pacrg, Pafah1b1, Papola, Pbx1, Pcca, Pcdh7, Pcdh9, Pclo, Pcm1, Pcp4, Pde10a, Pde4d,
Pdlim5, Penk, Phactr1, Phlpp1, Pias2, Pid1, Pitpnc1, Pitpnm3, Plcb4, Plcd4, Plce1, Plekha2, Plekha5, Plekha7, Pltp, Plxdc2, Pms2, Pnisr, Ppil6, Ppp3ca, Prag1, Prkca, Ptp4a2, Ptprd, Ptprf,
Ptprm, Pum1, Pus7, Pygb, Ralgps2, Ramp1, Rapgef2, Rasa2, Rbks, Rev3l, Rfx4, Rgs22, Rgs6, Rgs9, Robo1, Rps6ka5, Rrbp1, Rsrp1, Rtn1, Rtn4, Ryr2, Scaper, Scg5, Scn4b, Sec24d,
Sema6d, Serinc1, Serpine2, Sf3b1, Sfxn5, Sgcz, Sh3rf3, Shank2, Slc20a1, Slc24a4, Slc25a21, Slc2a1, Slc35f1, Slc38a1, Slc38a3, Slc4a4, Slc4a8, Slc6a15, Slit2, Smyd3, Snap25, Sorbs1, Sorbs2, Sorcs2, Sox5,
Sox6, Spag16, Spag17, Sparc, Sparcl1, Spata17, Srebf1, Srl, Srpk2, Srsf5, Ssh2, St6gal1, St6galnac3, St8sia2, Ston2, Strn3, Syne1, Synpr, Syt1, Syt10, Tacc1, Tanc2, Tcf4, Tef, Tenm2,
Tfeb, Tgfbr2, Thada, Tiam1, Timp3, Tmem108, Tmem132b, Tmem232, Tnik, Tnr, Tox, Tra2a, Trak1, Trhde, Trip12, Ttc14, Ttc28, Ttc9, Ttll11, Ttll3, Ttll8, Ttr, Tubb4b, Tulp4, Ube2e2,
Ube3a, Ubr2, Ubr5, Ulk4, Vwa3b, Wwc1, Wwox, Wwtr1, Xkr4, Zbtb20, Zbtb7c, Zfp36l1, Zhx2

Set: Genes Changed In Ciliated Ependymal Cells Of R6/2 Vs WT PMID32681824
Study: PMID:32681824
